Gene list: BTN3A2
Species: Homo sapiens
Database: Harmonizome dataset LINCS L1000 CMAP CRISPR Knockout Consensus Signatures
Description: butyrophilin, subfamily 3, member A2. This gene encodes a member of the immunoglobulin superfamily, which resides in the juxta-telomeric region of the major histocompatability class 1 locus and is clustered with the other family members on chromosome 6. The encoded protein may be involved in the adaptive immune response. Alternatively spliced transcript variants encoding different isoforms have been found for this gene. [provided by RefSeq, Jun 2013] (NCBI Entrez Gene Database, 11118)
Link: https://ncbi.nlm.nih.gov/gene/11118
Set type: gene perturbation
Association: gene-gene associations by differential expression of gene A following perturbation of gene B
Measurement: gene expression by L1000 assay

Increased expression (249):
SPRED2, DHRS2, DNAJA3, MAGEA3, RTN2, MBOAT7, CDC20, SUB1, MYH2, CHAC1, SLC38A1, MYL2, CKM, TNNT1, KLHL41, TTN, LOXL1, EEF1A2, MEIS2, MYBPC1, ACTA1, TNNC1, CA3, MYBPC2, EMX2,
SNAI2, TNNI2, PPARG, PBX1, GNAS, TRIB2, MYOT, GAS1, CD164, G0S2, MB, LY6E, CHI3L1, CSRP3, MYL1, SLC38A2, TNNI1, PEA15, SST, HSD17B2, SPRY4, WASHC4, PAFAH1B1, LMNB1, CA2,
THBS4, ADIPOR2, RAD23B, TMEM158, TSPAN13, KRT19, RGS13, H1-0, SERPINE2, ACADVL, PRKAR2B, CILP, MEN1, DDR2, SLC39A6, DGKZ, TYMS, PRKD3, RHOBTB3, SLN, NPY1R, REEP1, TNNT3, ACTC1, TPM3,
DLK1, ZFPM2, GBP1, ARHGAP32, PPP1R3C, TIMP3, SERPING1, MEIS1, NPTX2, GPC3, SLC24A3, S100A4, ARID4A, MFAP5, SEC14L1, RXRA, LOX, FABP7, MAP3K7CL, ETV5, SPRY1, GCH1, TLE4, FXYD6, DENND5A,
DNMT1, FHL1, PTGER3, SLC7A1, ATP2A1, POSTN, HS2ST1, BEX1, ZNF106, PSCA, WASF1, DPYD, DES, PTP4A3, PRELID3B, KANK1, ENO3, IGFBP5, SLC20A1, MYOZ2, TNNC2, CXCL9, ABCC4, HBD, DUSP5,
KCTD14, ENPEP, PFKM, MN1, FABP4, WT1, TFF1, HSPB3, TRMT11, ASPH, PYGM, MYH1, KANK2, CCNB1, NR2F1, RERE, PLK2, B4GALT5, CEL, TENM3, SLC29A2, NPTN, LRRC17, TIMP1, PTN,
CCNG1, BCHE, TENT4A, TFF2, CALB2, CXCL12, COL3A1, PANK3, TRDN, NEAT1, MYL11, PDZD2, APOA2, TNFRSF1A, ABCB6, LUM, SMPX, LMO2, COPS7A, SPRY2, IRS1, SEMA3C, TBC1D9B, PDGFD, CXCL10,
ZDHHC13, SCGB2A1, CCK, CDK2AP1, MAGEA12, IPO5, MAN2A1, HYOU1, SUCO, NLGN4X, ST6GALNAC5, MBOAT2, PEG3, CCND2, OIP5, RCBTB1, RBM38, PACSIN3, PDZK1, COL5A2, CDK11A, SELENOT, DVL1, L1CAM, APOA1,
MYH7, PSRC1, PLSCR3, RARRES2, PCGF3, ATP2A2, CUL4A, TBC1D16, APOB, MSL1, PDLIM3, JAK1, SEC24D, MYOM1, PCLAF, FOXN3, TGFB3, DKK2, PXDN, DLG1, FBXW11, PLIN2, COL6A2, PLCB1, VCL,
CDC34, DPAGT1, MTA1, CPB1, RET, PTPRG, ADGRG2, AZGP1, VLDLR, EFR3A, CTSZ, PPP1R1A, SOX11, PTPN11, ATP2B1, RGS16, PRC1, KCNE4, CKMT2, KPNA3, PRMT1, CXCL11, TCAP, PLXDC1

Decreased expression (249):
BPHL, S100A9, RNF167, PLK1, LCN2, CXCL1, CXCL14, IFI27, DEGS1, RNASE1, TACSTD2, DEFB1, TUBB2A, SAT1, NDRG1, NRN1, NVL, BASP1, TCIM, SFN, AMACR, BAMBI, SCGB1A1, SPOCK1, CSGALNACT1,
BMP4, VAMP8, ANXA1, GPR137B, S100A8, CYP4B1, EPHX1, GPM6B, GPRC5A, TSPAN1, AHNAK2, LAMC2, SFTPA2, CXCL8, MAF, CPA3, CXCL13, RPS4Y1, COCH, TCN1, MT1X, CSTA, CST7, MICAL2, UCHL1,
SORBS2, PTHLH, LEFTY1, PDZK1IP1, PEBP1, DEFB4A, AKAP12, SRGN, DAXX, ADIRF, LAMP3, SERPINB6, SERPINA1, NUDT4, PON2, PTGS2, LSM5, TOB1, GPX2, CSRP2, ALOX5AP, ADO, ZBTB20, BIK, RNASE6,
GALNT11, ZNHIT1, F2R, TNFSF10, ALDH5A1, CST1, FIS1, CYP4F3, HSPA1A, FOXC1, ELF3, ZNF3, TARBP1, CEACAM6, BCL2A1, S100A12, MAFB, CYFIP2, RHOB, HSPA6, HLA-DMB, BIRC3, ACKR3, CLEC3B, SFTPC,
ATP6V0E2, SIK1, CCN2, WFDC1, SLA, MCAM, CBR3, BTG1, THBD, FOSB, TFPI2, LORICRIN, FCGR2B, DSG1, GUCY1A1, ACP3, ECI2, DKK1, CH25H, GJB1, DNAJB2, HSPA2, ALCAM, CD3D, CCL18,
AKT3, FERMT1, TPSAB1, ARL4A, GGCT, MID1, RAB38, EGR2, CLEC2B, MARCO, SLPI, TFDP2, ETNPPL, SLC25A14, LAGE3, FAM50B, HTRA1, FYB1, SMS, GADD45B, CXCL3, KRT1, ATP6V1F, MGP, DRC9,
EFNA1, NFATC3, ATOX1, BPGM, DHRS9, CNIH4, SORD, RGCC, CFAP20, FCER1G, POMZP3, LTBP2, SELE, DIAPH2, REPS2, MT1F, NKX3-1, HAL, CCL20, CREB3L2, BMX, CTSW, PIK3IP1, MMP12, SYT1,
DPEP1, CST6, UPP1, IL33R, H2BC5, SPR, MYO1B, TCF7, GRB7, KRT6B, KRT6A, CRELD2, EGR1, IL2RG, PLS3, CLDN8, MMP9, F5, IL7R, MAP2K6, S100A2, OGA, EIF1AY, FST, CRYM,
HK1, CD1A, ZNF721, PDCD4, CXCL5, PARP8, NEBL, DSP, AOC1, SNHG32, CAPN3, OLFM4, ASB9, MMP7, MX1, CD9, PLAU, AKAP9, HCK, SOX9, PRAME, PDLIM1, NKX2-1, COBL, NDUFB1,
DNAJB9, JCHAIN, RNASET2, BMP2, ST3GAL5, EZR, MAOA, ALDH1A3, PIN4, WWOX, PELI2, HLA-DQA1, TMEM45A, SP110, ZNF430, MYO5A, ADK, CD4, JAG1, ZMIZ2, PRKAB1, GPI, LIMCH1, NDNF
